CRCGN013_HEPG2_24H:L21
Homo sapiens, Harmonizome dataset Carcinogenome Chemical Perturbation Carcinogenicity Signatures

2-methyl-1-nitroanthraquinone 5.05 um perturbation at 24 h in HEPG2 (Carcinogenome)

Set type: small molecule perturbation
Association: gene-small molecule perturbation associations by differential expression of gene following small molecule perturbation
Measurement: gene expression by L1000 assay

Increased expression (249):
CDPF1, INPP1, LRP10, BLCAP, CNPY3, TIMP2, MICALL1, ABHD4, KIFBP, CGRRF1, CIAO3, DDB2, TUBB6, TOMM34, GPC1, CTSL, LSR, IER3, CCDC92, DUSP14, ASCC3, LCN2, EGR1, ADGRE5, IL4R,
MOK, CLPX, GNAI1, MVP, SMAD3, FOSL1, ADGRG1, RALB, PRKCD, RPS6KA1, ACOT9, TERF2IP, CXCR4, TWF2, TIGAR, SQOR, GADD45A, PMAIP1, P4HA2, BAD, CAB39, KHDC4, MAP7D1, PHLDA3, EPHA2,
NR1H2, CASC3, JADE2, TNFRSF12A, ITGAV, DHRS7, POLD4, FOXJ3, CCL2, SSBP2, MCOLN1, PSPC1, DNM1L, CCND3, RRP12, CLK3, FRS2, AEN, PRKCQ, STX1A, ALAS1, DUSP11, ABCC5, H2BC12, DUSP6,
DNAJB2, CLIP4, YJU2B, TRIB1, KEAP1, ITGA5, CSNK1E, NUDT9, CYCS, LIF, GIPC1, SHC1, RELB, ZMAT3, XPC, RHBDF1, ZNF79, PLK3, H2BC21, DUSP3, ZNF589, SHB, GABRE, MDM2, ZMYM2,
ATG9A, NUP58, CDC50A, SLC35F2, FAT1, FDXR, ULK1, FOXD1, SLC35F6, ADNP, MAPKAPK5, DDR1, GPR87, NGRN, ITPKC, RNF25, SGCB, TOR1A, LAMB3, TEX10, CTTN, BECN1, UBE2Q1, TNFRSF10B, TRAPPC14,
TUT7, EPHB2, GRN, FAM168B, MAP3K14, IQSEC2, HCFC2, OFD1, ATP6V1H, ABCB9, H2AC7, CD9, RASL12, TRPC4AP, UCHL3, ETS1, DTX2, H2AC6, PLEC, NOP2, PSMD2, TRPV4, ECD, CDKN2A, EIF2B2,
SNCA, TBPL1, MACF1, PRSS22, DFFA, MICALL2, SRC, SOX4, APOBEC3C, MAD2L1BP, EDN1, PRCP, TIMP1, SCPEP1, COG7, BTG2, COL17A1, RIN1, POMT1, ELF4, DOLK, ZYX, COL4A6, TRIP12, GATA3,
PLOD3, B3GNT3, RIOK3, ULBP2, NSUN3, ACOT8, ITM2C, ZNF12, TP53BP2, DSG2, DCTN5, EIF6, ABTB2, STOM, EMC7, ERCC1, SNAI1, NISCH, RUSC2, DGKA, SERINC3, MPHOSPH8, TLK2, RYBP, DSE,
CD2, EPN2, TXNRD1, SMURF1, ABL1, MKLN1, DNM2, PMS2, STAMBP, RSPH10B2, PSMB8, EOGT, TGFB1I1, PROCR, PPM1D, BAK1, YTHDF1, FURIN, STAT3, CTPS1, EMC3, TICAM1, PI4KB, MBD1, DAGLA,
CD151, TMPRSS2, WLS, THSD1, TUBG2, FNBP4, ANKLE2, IL17RA, KLHL36, S1PR4, PNMA3, POMGNT1, COL7A1, C1QL1, PPARD, SUN2, ABCC1, COL4A5, BAX, SLC29A3, ATOSB, UIMC1, IER2, EVPL

Decreased expression (323):
PECR STUB1 FGFR4 PYCR1 LSM6 C2CD5 AURKB PSRC1 C5 HMGCS1 ADI1 HERPUD1 ZW10 MYBL2 STMN1 NIPSNAP1 COG2 TCTN1 PGM1 PLEKHJ1 HMGCR LBR SLC25A13 CCNA2 SOAT2
TIMM9 SLC5A6 ALDOC BLMH ZDHHC6 CDC20 POLE2 FDFT1 NUP93 PSMG1 GALE MELK PCK2 PCBD1 IDH1 ADH6 UGDH CHEK1 MRPL12 PROS1 CEBPA LOC124907782 FAM117A AKR7A2 CADPS2
KIF15 HADH PLK1 UBE2C DCK PAH A1CF CDC6 NT5DC2 LDHD TOP2A NUCB2 PCCB TMEM97 IARS2 PEG10 TRAP1 RNASE4 DECR1 NFIL3 ECH1 HMGA2 CCNB1 KHK FBXO5
RHOBTB1 KIF14 CDK1 PHKB RPIA SLC37A4 SLC2A10 TLCD3A DENND2D FIRRM ASGR1 RSU1 UNG PHGDH ETFB MIS18A HIBCH APOM MAP4K4 RFC2 KLHDC2 AP1AR SAMM50 TRIB3 APOH
MYL9 SLC2A2 TBC1D16 CDK4 ANXA7 BIRC5 MSRA CPB2 SLC30A10 HEATR1 MEX3D MYO10 SLC25A10 AMBP SPDEF SPC25 AZGP1 EHHADH EXTL2 HEBP1 HS2ST1 MTHFD1 NR1H4 SULT2A1 SLC35A1
BUB1B ITIH2 MCM10 PLIN2 GINS2 SERPIND1 EGF FAM114A1 CHEK2 TEDC2 GYG2 ELP4 SRD5A1 ASPSCR1 BNIP3 USP6NL MSMO1 LZTFL1 ANG ANO10 WDR19 SORD GPX4 DHCR7 PDZD2
QDPR AMT PSME1 HPD NRIP1 OAT GSTM2 SNRPA GDPD5 ACO1 SLC17A2 GCAT MSH2 LIME1 GFUS G3BP1 PSME2 LSM4 IDI1 ERBB3 TIMELESS PXMP2 SLC25A1 HMG20B PFKL
NUBPL SEPTIN11 DAG1 PYGL PCYT2 DBI RNF144A GATM SERPINA7 GIPC2 EPB41L2 PAFAH1B3 DHRS4 DENND10 ERO1A EIF4EBP2 PWP1 GLOD4 TMA16 GNAS GMDS SNRPD3 PPFIA4 HYDIN CENPX
AHSG PPM1H MAD2L1 NUP85 CYP3A7-CYP3A51P IFT81 AGMAT DERA RPS6KC1 APOC3 ICAM3 TRAPPC4 EXPH5 CFI OXCT1 CENPS-CORT POLR2I AKR1D1 UBE2L6 KDELR2 DNAI7 FIBP ACOX2 MARCKSL1 LMNB1
USP1 ACADSB ATP7B SYNE2 UXT TRIP13 NANS GLYAT PIPOX UTP20 SUV39H1 ENOPH1 SDAD1 AGPAT5 HBE1 TBC1D8B ACSM3 FGA BRD7 SLC27A2 PM20D1 SCD SLC11A2 OCEL1 IQGAP2
PLS1 TTC27 MB PIGR PANK3 SCGB1D1 CFHR5 INSIG1 UBP1 SERPINF1 JRKL CDT1 XYLT1 MBL2 MSH6 DLGAP5 TIMM22 ABCG5 SQLE CEP83 ADD3 GOLPH3L FGF9 DFFB CYP51A1
HNRNPA3 PKLR NME5 WDR18 SLC7A5 RNF130 PFAS IFI30 DAZAP1 FUT4 CBLN1 PEG3 SERPINC1 ZNF518A ATL2 AGXT PTGES3 DHCR24 AK4 PDIA5 ZNF552 PDGFD PHLPP1 DNMT3B GCA
WASF1 GAS2 GCSH KDELR3 PLSCR4 FBF1 SDF2L1 PRUNE1 CFHR2 DUT MLLT10 NRTN OTC MTTP LIPC PRODH2 RABL3 DDAH1 CXCL6 NQO2 TRAPPC3 ALDH8A1 TMEM176A
